Organism: Homo sapiens
Source: Harmonizome dataset Tahoe Therapeutics Tahoe 100M Perturbation Atlas
Set type: drug perturbation
Association: gene-drug perturbation associations by differential expression of gene following drug perturbation
Measurement: gene expression by RNA-seq

Increased expression (100):
- PDE4D (phosphodiesterase 4D)
- TXNRD1 (thioredoxin reductase 1)
- ADAM10 (ADAM metallopeptidase domain 10)
- TJP1 (tight junction protein 1)
- VCL (vinculin)
- FLNB (filamin B)
- TMEM65 (transmembrane protein 65)
- SMYD3 (SET and MYND domain containing 3)
- EGFR (epidermal growth factor receptor)
- EEF1A1 (eukaryotic translation elongation factor 1 alpha 1)
- PRELID2 (PRELI domain containing 2)
- EFNA5 (ephrin A5)
- IMMP2L (inner mitochondrial membrane peptidase subunit 2)
- PYGB (glycogen phosphorylase B)
- HDAC9 (histone deacetylase 9)
- SBF2 (SET binding factor 2)
- NBEA (neurobeachin)
- ENOX1 (ecto-NOX disulfide-thiol exchanger 1)
- GBE1 (1,4-alpha-glucan branching enzyme 1)
- INPP4B (inositol polyphosphate-4-phosphatase type II B)
- PDGFC (platelet derived growth factor C)
- ANK2 (ankyrin 2)
- ZBTB20 (zinc finger and BTB domain containing 20)
- NFAT5 (nuclear factor of activated T cells 5)
- PICALM (phosphatidylinositol binding clathrin assembly protein)
- SOX6 (SRY-box transcription factor 6)
- CITED2 (Cbp/p300 interacting transactivator with ED-rich tail 2)
- DSCAM (DS cell adhesion molecule)
- GOLGA4 (golgin A4)
- SCD (stearoyl-CoA desaturase)
- MINDY2 (MINDY lysine 48 deubiquitinase 2)
- SAMD4A (sterile alpha motif domain containing 4A)
- ERO1A (endoplasmic reticulum oxidoreductase 1 alpha)
- EZR (ezrin)
- GAPDH (glyceraldehyde-3-phosphate dehydrogenase)
- ZNF608 (zinc finger protein 608)
- EEF2 (eukaryotic translation elongation factor 2)
- LPP (LIM domain containing preferred translocation partner in lipoma)
- CDC42BPA (CDC42 binding protein kinase alpha)
- EXT1 (exostosin glycosyltransferase 1)
- RTN4 (reticulon 4)
- IBTK (inhibitor of Bruton tyrosine kinase)
- ITGB1 (integrin subunit beta 1)
- LDHA (lactate dehydrogenase A)
- NBAS (NBAS subunit of NRZ tethering complex)
- SLC38A2 (solute carrier family 38 member 2)
- VPS13B (vacuolar protein sorting 13 homolog B)
- MGAT5 (alpha-1,6-mannosylglycoprotein 6-beta-N-acetylglucosaminyltransferase)
- AGAP1 (ArfGAP with GTPase domain, ankyrin repeat and PH domain 1)
- TBC1D22A (TBC1 domain family member 22A)
- BNIP3 (BCL2 interacting protein 3)
- ATP9B (ATPase phospholipid transporting 9B)
- METTL15 (methyltransferase 15, mitochondrial 12S rRNA N4-cytidine)
- CACNB4 (calcium voltage-gated channel auxiliary subunit beta 4)
- ANKRD17 (ankyrin repeat domain 17)
- TBC1D5 (TBC1 domain family member 5)
- RHBDD1 (rhomboid domain containing 1)
- JMJD1C (jumonji domain containing 1C)
- NCEH1 (neutral cholesterol ester hydrolase 1)
- MAP3K14 (mitogen-activated protein kinase kinase kinase 14)
- RPL3 (ribosomal protein L3)
- DYNC1H1 (dynein cytoplasmic 1 heavy chain 1)
- TGFBR3 (transforming growth factor beta receptor 3)
- TTC3 (tetratricopeptide repeat domain 3)
- MYCBP2 (MYC binding protein 2)
- AKAP9 (A-kinase anchoring protein 9)
- VPS13A (vacuolar protein sorting 13 homolog A)
- FNDC3B (fibronectin type III domain containing 3B)
- CRIM1 (cysteine rich transmembrane BMP regulator 1)
- HIVEP2 (HIVEP zinc finger 2)
- ZCCHC7 (zinc finger CCHC-type containing 7)
- NFIA (nuclear factor I A)
- HDLBP (high density lipoprotein binding protein)
- DOCK3 (dedicator of cytokinesis 3)
- RALGAPA2 (Ral GTPase activating protein catalytic subunit alpha 2)
- PDE4B (phosphodiesterase 4B)
- CD47 (CD47 molecule)
- KDM4C (lysine demethylase 4C)
- DIAPH2 (diaphanous related formin 2)
- COG5 (component of oligomeric golgi complex 5)
- FER (FER tyrosine kinase)
- AHI1 (Abelson helper integration site 1)
- ZNF638 (zinc finger protein 638)
- NF1 (neurofibromin 1)
- NKTR (natural killer cell triggering receptor)
- TEAD1 (TEA domain transcription factor 1)
- ADNP (activity dependent neuroprotector homeobox)
- PPP1R9A (protein phosphatase 1 regulatory subunit 9A)
- PTPRG (protein tyrosine phosphatase receptor type G)
- FAM91A1 (family with sequence similarity 91 member A1)
- ZMYM2 (zinc finger MYM-type containing 2)
- BTBD9 (BTB domain containing 9)
- POTEF (POTE ankyrin domain family member F)
- RB1CC1 (RB1 inducible coiled-coil 1)
- RAB27B (RAB27B, member RAS oncogene family)
- YEATS2 (YEATS domain containing 2)
- SREBF2 (sterol regulatory element binding transcription factor 2)
- TTC28 (tetratricopeptide repeat domain 28)
- PLXNA1 (plexin A1)
- YAP1 (Yes1 associated transcriptional regulator)

Decreased expression (100):
- PTMA (prothymosin alpha)
- BMP10 (bone morphogenetic protein 10)
- TPT1 (tumor protein, translationally-controlled 1)
- RPS8 (ribosomal protein S8)
- CPED1 (cadherin like and PC-esterase domain containing 1)
- RPS6 (ribosomal protein S6)
- RPL35A (ribosomal protein L35a)
- HSPA5 (heat shock protein family A (Hsp70) member 5)
- HSP90AA1 (heat shock protein 90 alpha family class A member 1)
- RPL34 (ribosomal protein L34)
- HSP90B1 (heat shock protein 90 beta family member 1)
- NAP1L1 (nucleosome assembly protein 1 like 1)
- MKI67 (marker of proliferation Ki-67)
- TOP2A (DNA topoisomerase II alpha)
- HNRNPU (heterogeneous nuclear ribonucleoprotein U)
- NAV2 (neuron navigator 2)
- DIAPH3 (diaphanous related formin 3)
- RPLP2 (ribosomal protein lateral stalk subunit P2)
- NUCKS1 (nuclear casein kinase and cyclin dependent kinase substrate 1)
- RPS27A (ribosomal protein S27a)
- ARL6IP1 (ARL6 interacting reticulophagy regulator 1)
- SMC4 (structural maintenance of chromosomes 4)
- RPLP1 (ribosomal protein lateral stalk subunit P1)
- RPL31 (ribosomal protein L31)
- NAMPT (nicotinamide phosphoribosyltransferase)
- HSPH1 (heat shock protein family H (Hsp110) member 1)
- CENPF (centromere protein F)
- RPL23 (ribosomal protein L23)
- RPS3 (ribosomal protein S3)
- KPNB1 (karyopherin subunit beta 1)
- RPS13 (ribosomal protein S13)
- RPL36 (ribosomal protein L36)
- RPS24 (ribosomal protein S24)
- RFC3 (replication factor C subunit 3)
- RPL9 (ribosomal protein L9)
- CALM2 (calmodulin 2)
- RPL19 (ribosomal protein L19)
- HSPB1 (heat shock protein family B (small) member 1)
- TPX2 (TPX2 microtubule nucleation factor)
- RPS19 (ribosomal protein S19)
- RPL37A (ribosomal protein L37a)
- ANLN (anillin, actin binding protein)
- RPL26 (ribosomal protein L26)
- RPL32 (ribosomal protein L32)
- UNC13A (unc-13 homolog A)
- RPS25 (ribosomal protein S25)
- MYL12B (myosin light chain 12B)
- SSBP2 (single stranded DNA binding protein 2)
- RPL37 (ribosomal protein L37)
- LOC102724023 (glutamine amidotransferase class 1 domain containing 3B)
- HNRNPA2B1 (heterogeneous nuclear ribonucleoprotein A2/B1)
- HMGB2 (high mobility group box 2)
- EMP3 (epithelial membrane protein 3 (MAM blood group))
- CENPE (centromere protein E)
- SLC1A3 (solute carrier family 1 member 3)
- GNB1 (G protein subunit beta 1)
- RAD21 (RAD21 cohesin complex component)
- S100A4 (S100 calcium binding protein A4)
- FTL (ferritin light chain)
- ARID4B (AT-rich interaction domain 4B)
- RPL7A (ribosomal protein L7a)
- HNRNPH1 (heterogeneous nuclear ribonucleoprotein H1)
- RPLP0 (ribosomal protein lateral stalk subunit P0)
- RRM2 (ribonucleotide reductase regulatory subunit M2)
- KMT2E (lysine methyltransferase 2E (inactive))
- B2M (beta-2-microglobulin)
- RACK1 (receptor for activated C kinase 1)
- TUBB4B (tubulin beta 4B class IVb)
- CALM1 (calmodulin 1)
- NOP58 (NOP58 ribonucleoprotein)
- ATAD2 (ATPase family AAA domain containing 2)
- ANXA1 (annexin A1)
- DEK (DEK proto-oncogene)
- RPL11 (ribosomal protein L11)
- PRC1 (protein regulator of cytokinesis 1)
- HMGB1 (high mobility group box 1)
- PDE7B (phosphodiesterase 7B)
- MKLN1 (muskelin 1)
- S100A9 (S100 calcium binding protein A9)
- FUS (FUS DNA/RNA binding protein)
- NUSAP1 (nucleolar and spindle associated protein 1)
- RPL18 (ribosomal protein L18)
- ASPM (assembly factor for spindle microtubules)
- SCLT1 (sodium channel and clathrin linker 1)
- RBM39 (RNA binding motif protein 39)
- RPL12 (ribosomal protein L12)
- RPS21 (ribosomal protein S21)
- UBB (ubiquitin B)
- RPS12 (ribosomal protein S12)
- GLI3 (GLI family zinc finger 3)
- RPL38 (ribosomal protein L38)
- TMSB10 (thymosin beta 10)
- H3-3B (H3.3 histone B)
- RPS23 (ribosomal protein S23)
- DNAJA1 (DnaJ heat shock protein family (Hsp40) member A1)
- RPS10 (ribosomal protein S10)
- RPL8 (ribosomal protein L8)
- TPI1 (triosephosphate isomerase 1)
- DHX9 (DExH-box helicase 9)
- ELOVL5 (ELOVL fatty acid elongase 5)

Gene set: Zileuton_SNU-1
Zileuton perturbation in SNU-1 cell line (Tahoe Therapeutics)
